ZIK1
Homo sapiens, CM4AI KOLF21J CRISPRi Gene Perturbation Atlas, Harmonizome

Up-regulated genes (233):
ABCC12, ABCD2, ACTG1, ADAD2, ADGB, AGR3, AIPL1, AKR1C8, ALG10B, AMPD1, ANKH, ANKRD62, APOC4, APOF, APOL1, ARFGAP1, ASB17, ATOX1, ATP2B3, ATP5MG, ATP9A, AURKAIP1, BCL9, BMP3, BRDT,
BTNL2, C17orf114, C1QTNF2, C1QTNF9, C22orf31, C3AR1, C3orf80, C4orf54, C9, C9orf43, CACNG1, CAPSL, CBLN3, CCDC116, CCN5, CCNP, CD274, CD80, CDKN2D, CELF6, CENPA, CFAP126, CIDEA, CLPTM1, CNIH2,
CNN2, COPZ2, CPLX4, CREG2, CRY2, CSAG2, CSN1S1, CSRP2, CXorf58, CYP4A22, DCT, DNAAF1, DOK2, DSTN, DUXB, ECM1, EDEM2, EN1, EPHA6, ERFL, FAM133B, FAM153A, FAM186A, FATE1, FCN3,
FMR1NB, FOXP3, GAGE10, GATA6, GCNT3, GDPD1, GH2, GLYAT, GMNC, GOLGA8R, GPBAR1, GPR17, GRIN2A, GRXCR1, HACD2, HAMP, HAO2, HBM, HGD, HMX3, HPGDS, HRH4, HTR3C, IFITM5, IL17REL,
IL7R, ILK, IRF2BP1, ITPRID1, KIDINS220, KLK3, LAPTM4A, LCN1, LGALS4, LHPP, LMOD3, LRIT3, LRRC61, LRRIQ3, LY96, LZIC, MAGEC3, MEOX1, MICALL1, MINDY4B, MMP12, MORN1, MOS, MPPED1, MSLN,
MSRB1, MSX2, MT1A, MUSTN1, MYH15, MYH6, NANOGNB, NAPRT, NAPSA, NDUFS8, NECTIN4, NEUROD1, NHLRC1, NIPAL4, NMUR1, NMUR2, NOBOX, NPL, NR1I3, NRGN, NRSN1, NTSR2, NUP42, NUP43, NXPH3,
NXPH4, NYX, OGFOD1, OR2AE1, OR5V1, OR7A17, OTP, PCDHA7, PCDHB1, PCDHB6, PDCD1, PDYN, PNCK, PNP, POSTN, POTEJ, PPP1R3A, PROK2, PRSS36, PRTN3, PSAPL1, PTPRB, PTPRC, R3HDML, RASAL1,
RASGRF1, RHCE, RRP15, SEPTIN5, SERAC1, SERPINA10, SFTA2, SIGLEC16, SIGLEC7, SLC22A8, SLC27A2, SLC31A2, SLC6A20, SLFN12, SMIM32, SOST, SPAG6, SPMAP2L, SPMIP7, SPRR1B, STX16, TAS2R38, TAS2R43, TAS2R46, TECTB,
TEX101, TEX35, TEX38, TEX52, TG, TGM7, TMA7B, TMEM230, TMEM40, TRARG1, TRIM26, TRIML1, TSPAN8, TUBB1, UMOD, UNC93A, UROD, USP26, UTS2, WAS, WASHC2A, WDFY4, XPNPEP2, XRRA1, YKT6,
ZC2HC1A, ZC3H11B, ZC3H11C, ZNF366, ZNF438, ZNF578, ZNF609, ZNF740
